DMAC2L
Homo sapiens, Harmonizome dataset CM4AI KOLF21J CRISPRi Gene Perturbation Atlas

distal membrane arm assembly component 2 like (NCBI Entrez Gene Database, 27109)

Set type: gene perturbation
Association: gene-gene perturbation associations by differential expression of gene A following perturbation of gene B
Measurement: gene expression by RNA-seq

Increased expression (270):
ARHGAP20, KCNJ4, SPAG6, TNFSF13, FAM186A, PARVG, HCST, MESP1, RHCE, SPCS2, TMEM191C, IL5, GSTM5, COL20A1, IL4I1, IZUMO1, AQP7, ZBTB42, DUSP10, DAND5, PPEF1, PRM1, GALNT5, AMH, S100A2,
MYO16, CPLX4, LRRK2, LGALS12, SIGLEC15, SLC7A14, IHO1, FXYD2, DNAI7, DCAF4L1, KLLN, ZNF467, OSGIN1, FGL2, TRIM15, CFAP53, SCG2, SLC26A7, SLC26A4, PTH2, ADGRE3, GNLY, NWD1, ENTHD1, SPINK4,
PHYHIPL, CORO6, SLC28A2, PTGER1, PTGER2, GUCY2D, NRROS, UMODL1, LYNX1, CRH, OPRL1, SCNN1G, NFAM1, XCL1, SHD, TAL2, UCP1, C1orf146, GNRHR, TMEM217, CIROZ, GPX2, CLDN16, CAPN9, RHCG,
APOBEC3A, C1QTNF9B, PROZ, BDKRB2, HTR3E, CSAG3, PLAAT4, CIROP, ATP5MGL, CIMIP4, LITAFD, RPS21-DT, REELD1, DEFB109B, CIMAP1D, LY6L, CFAP299, TEX13C, CFAP206, TUBA4B, GDF9, LRRC71, GDA, KLHL33, PCDHA3,
CAPN14, PDILT, SRL, ZNF285, ABCC2, ABCC9, TXLNB, MAP1LC3C, PTGDR2, AHNAK2, LRRC70, PABPC1L2B, PTH, GTSF1, MYOC, MIA, TPTE, OR2A12, C10orf67, OR51B5, DNAJC5G, GAL3ST2, GLOD5, LCN1, LRRIQ3,
SLC7A9, CALHM3, SLC52A1, LAIR1, TRIM50, POU2AF1, APBB3, CRHR1, CXCR6, ADGRA1, CTF1, GLYATL3, KCNK3, DNAJB13, GAB3, BRDT, NOG, ZNF703, EDN2, POF1B, SYNE3, LMOD2, TAT, MROH8, GPR62,
CTRB1, PSG3, DCT, TYR, C11orf42, GPRC6A, CNRIP1, ADAM18, LMX1B, FBXO15, NTN5, DMRT1, NLRP14, PCDHA11, KLK4, TBX1, UTS2B, PRR35, SLCO2B1, ITGB3, RBM24, ANKRD55, C7orf33, GOLGA8K, APOH,
SOX30, C10orf90, KCNH3, NLRP7, SNTN, GALNT15, EPN3, APOA5, WFDC10A, TTC36, EYA4, LPA, CETP, DNAH1, IL33, TMEM52B, PPP1R3G, PRG2, CD33, VCAM1, NUTM2D, POTEJ, ADAM29, FAM25G, SLC10A6,
CD177, TPRX1, OR1B1, MUC5AC, CYP4B1, TLDC2, KIAA1755, KRT17, DYTN, AHNAK, MMP28, CRYGS, VPS4A, IER3IP1, PPP1R15B, NOP16, MICU2, CCZ1, HNMT, CMTM8, PAQR5, ZNF774, H2AC7, DGKK, CDK4,
LSMEM2, SPMAP2L, NCCRP1, PRPF40A, IL17RA, BMPR1B, BRCC3, TARBP2, NEDD9, TMEM243, KLHL34, CMTM7, PEX5, PATJ, CNMD, RTN4IP1, SHANK3, GLCCI1, REPIN1, PCDHGB2, PCDH9, BHMT, SMPDL3A, SPMIP3, NLRC5,
ELMO1, C1orf52, KCNH6, CDH15, FRMPD1, TMEM190, MYL11, SLC22A1, FDXACB1, TIPE1, PRTG, POLR1H, NTM, MAP6D1, CEP83, DMAC1, MBTD1, HELB, FRY, DCPH1

Decreased expression (129):
- OVCH2 (ovochymase 2)
- TTBK1 (tau tubulin kinase 1)
- ZFP69 (ZFP69 zinc finger protein)
- ADCK5 (aarF domain containing kinase 5)
- CACNB3 (calcium voltage-gated channel auxiliary subunit beta 3)
- OTOGL (otogelin like)
- LCN12 (lipocalin 12)
- BTNL8 (butyrophilin like 8)
- MROH6 (maestro heat like repeat family member 6)
- KRT222 (keratin 222)
- ATOH8 (atonal bHLH transcription factor 8)
- LGALS9 (galectin 9)
- EIF3CL (eukaryotic translation initiation factor 3 subunit C like)
- CSNK2A3 (casein kinase 2 alpha 3)
- SLC22A9 (solute carrier family 22 member 9)
- CSPG5 (chondroitin sulfate proteoglycan 5)
- CFAP54 (cilia and flagella associated protein 54)
- LOXL4 (lysyl oxidase like 4)
- SDSL (serine dehydratase like)
- PTGER3 (prostaglandin E receptor 3)
- HCK (HCK proto-oncogene, Src family tyrosine kinase)
- APH1B (aph-1B gamma-secretase subunit)
- TNFRSF11B (TNF receptor superfamily member 11b)
- ZPBP (zona pellucida binding protein)
- TUBGCP3 (tubulin gamma complex component 3)
- KCNA7 (potassium voltage-gated channel subfamily A member 7)
- CCR9 (C-C motif chemokine receptor 9)
- IP6K3 (inositol hexakisphosphate kinase 3)
- LGR5 (leucine rich repeat containing G protein-coupled receptor 5)
- DRD4 (dopamine receptor D4)
- KCNMB1 (potassium calcium-activated channel subfamily M regulatory beta subunit 1)
- CFAP90 (cilia and flagella associated protein 90)
- DMAC2L (distal membrane arm assembly component 2 like)
- ARID4A (AT-rich interaction domain 4A)
- GPR183 (G protein-coupled receptor 183)
- ACVR2B (activin A receptor type 2B)
- SETDB1 (SET domain bifurcated histone lysine methyltransferase 1)
- RADIL (Rap associating with DIL domain)
- PLEKHA5 (pleckstrin homology domain containing A5)
- THAP7 (THAP domain containing 7)
- TAC4 (tachykinin precursor 4)
- H2BC10 (H2B clustered histone 10)
- POLR2F (RNA polymerase II, I and III subunit F)
- SNRNP70 (small nuclear ribonucleoprotein U1 subunit 70)
- SIPA1L3 (signal induced proliferation associated 1 like 3)
- TMEM192 (transmembrane protein 192)
- ZNF444 (zinc finger protein 444)
- TMEM81 (transmembrane protein 81)
- SLC5A10 (solute carrier family 5 member 10)
- ZSWIM3 (zinc finger SWIM-type containing 3)
- DOC2B (double C2 domain beta)
- MIOS (meiosis regulator for oocyte development)
- KCNJ11 (potassium inwardly rectifying channel subfamily J member 11)
- SRD5A3 (steroid 5 alpha-reductase 3)
- RPS6KB2 (ribosomal protein S6 kinase B2)
- RABEP1 (rabaptin, RAB GTPase binding effector protein 1)
- TBC1D9B (TBC1 domain family member 9B)
- LOC730098 (uncharacterized LOC730098)
- ZNF532 (zinc finger protein 532)
- NOSIP (nitric oxide synthase interacting protein)
- GIT1 (GIT ArfGAP 1)
- SYT14 (synaptotagmin 14)
- ERCC6L2 (ERCC excision repair 6 like 2)
- BST1 (bone marrow stromal cell antigen 1)
- ERICH6 (glutamate rich 6)
- KCNK10 (potassium two pore domain channel subfamily K member 10)
- ACP5 (acid phosphatase 5, tartrate resistant)
- ATG16L2 (autophagy related 16 like 2)
- TNC (tenascin C)
- GHRL (ghrelin and obestatin prepropeptide)
- PHC3 (polyhomeotic homolog 3)
- PGAM1 (phosphoglycerate mutase 1)
- CLPX (caseinolytic mitochondrial matrix peptidase chaperone subunit X)
- COG8 (component of oligomeric golgi complex 8)
- TBC1D22A (TBC1 domain family member 22A)
- DDHD2 (DDHD domain containing 2)
- JAKMIP1 (janus kinase and microtubule interacting protein 1)
- RHOB (ras homolog family member B)
- BHLHA15 (basic helix-loop-helix family member a15)
- NUP133 (nucleoporin 133)
- JTB (jumping translocation breakpoint)
- CNOT4 (CCR4-NOT transcription complex subunit 4)
- CHCHD7 (coiled-coil-helix-coiled-coil-helix domain containing 7)
- FNTA (farnesyltransferase, CAAX box, subunit alpha)
- SERPINB1 (serpin family B member 1)
- TMEM233 (transmembrane protein 233)
- COMMD3 (COMM domain containing 3)
- PLPP7 (phospholipid phosphatase 7 (inactive))
- ZNF16 (zinc finger protein 16)
- SLC30A8 (solute carrier family 30 member 8)
- KMT5B (lysine methyltransferase 5B)
- SOD3 (superoxide dismutase 3)
- ZCCHC24 (zinc finger CCHC-type containing 24)
- ZBTB49 (zinc finger and BTB domain containing 49)
- PLD1 (phospholipase D1)
- TNFRSF8 (TNF receptor superfamily member 8)
- MYCBP (MYC binding protein)
- SLC2A4RG (SLC2A4 regulator)
- RGS9 (regulator of G protein signaling 9)
- DCTN5 (dynactin subunit 5)
- GRIK4 (glutamate ionotropic receptor kainate type subunit 4)
- CD46 (CD46 molecule)
- ZNF17 (zinc finger protein 17)
- TIGD1 (tigger transposable element derived 1)
- EPB41L4B (erythrocyte membrane protein band 4.1 like 4B)
- WWTR1 (WW domain containing transcription regulator 1)
- ADAMTS5 (ADAM metallopeptidase with thrombospondin type 1 motif 5)
- SLC5A12 (solute carrier family 5 member 12)
- FABP5 (fatty acid binding protein 5)
- PUDP (pseudouridine 5'-phosphatase)
- AURKB (aurora kinase B)
- MT2A (metallothionein 2A)
- RRP1 (ribosomal RNA processing 1)
- CBFB (core-binding factor subunit beta)
- LDAF1 (lipid droplet assembly factor 1)
- AGER (advanced glycosylation end-product specific receptor)
- MAN2C1 (mannosidase alpha class 2C member 1)
- NINJ2 (ninjurin 2)
- ANKRD10 (ankyrin repeat domain 10)
- RANGRF (RAN guanine nucleotide release factor)
- NUP50 (nucleoporin 50)
- STRIP2 (striatin interacting protein 2)
- NR1D2 (nuclear receptor subfamily 1 group D member 2)
- PCYT2 (phosphate cytidylyltransferase 2, ethanolamine)
- YIPF6 (Yip1 domain family member 6)
- NOL4L (nucleolar protein 4 like)
- SGSM3 (small G protein signaling modulator 3)
- PYCR3 (pyrroline-5-carboxylate reductase 3)
- TTPA (alpha tocopherol transfer protein)
